Sox9 Reduces Myocardial Infarction GSE132265 1
Mus musculus, Enrichr library RNAseq Automatic GEO Signatures Mouse

Study: GSE132265
Set type: genes differentially expressed between conditions of a GEO RNA-seq study

Up-regulated or higher (250):
Homer1, Rpl3l, Dgat2, Fhod3, Mapk10, Tnnc1, Churc1, Shank1, Dtna, Tango2, Tmem201, Prox1, Fem1a, Bcl2l13, Dct, Usp50, Tars2, Aqp4, Stard7, Lims1, Rbfox1, Rbm38, Smco1, Slco5a1, Slc40a1,
Ankrd9, Opa1, Ank2, Gm8113, Oxsm, Fsd2, Amd1, Mrpl12, Pdss2, Gal3st3, Etl4, Apobec2, Ppp1r12b, Zim1, Ndufa3, Phtf2, Tsc22d4, Cmya5, Cenpa, Ednra, Chchd2, Nebl, Rad9b, Ky, Wipf3,
Cacna1c, Mtfp1, Esrrg, Rap1gap2, Pdhb, Atp8a2, Colq, Mrpl28, Fhl2, Gm14117, Muc4, Ppm1l, Asb2, Adcy6, Vwa3a, Slf1, Abcc9, Obsl1, Metap1d, Slc25a42, Ptpn3, Coq8a, Phka1, Gpr157, Atp5pb-ps,
Kpna2, Kcnj12, Fstl4, Pcp4l1, Ppara, Xrcc2, Gm5786, Osbpl6, Cryba4, Acads, Polq, Prkaa2, Pptc7, Prkn, Atp5mj, Prune2, Cox7a1, Hmcn1, Ndufb11, Ctnna3, Limch1, Abcb7, Mettl23, Fgf6, Rtn2,
Paqr9, Cd59a, Kcng2, Rilp, Gm12439, Dsp, Hif1an, Lrtm1, Nudt19, Chmp4c, Fbxo32, Psmb5, Plxna2, Ttc38, Rab3a, P2ry1, Epha4, Klhl23, Tfdp2, Kif1b, Polr2l, Fsd1l, Usp13, Sms, Zbtb16,
Prxl2b, Garem1, Hecw2, Kcnb1, Gm10273, Aox1, Kbtbd12, Slc25a13, Urod, Srrm4, Slc17a8, Meig1, Atxn2, Fktn, Zfp106, Pde4c, Timmdc1, Arhgap26, Rtraf, Ldhb, Pdzd9, Dcun1d2, Gm11407, Ip6k3, Ralgapa2,
Gm43743, Gm2541, Cacna2d1, Papln, Syde2, Cyp2u1, Ryr2, Homer2, Cpeb3, Ndufa1, L2hgdh, Slc17a7, Cyb5r2, Ndufa2, Slc9a2, Kcnd2, Pdpr, Mrpl44, Kpna2rt, Sptb, Entpd4b, Gm14326, Kpna1, Ppp1r3a, Aldh4a1,
Echdc3, Crat, Fnip1, Mrpl48, Atp1a2, Mylk3, Pygo1, Qrsl1, Ppargc1a, Slirp, Zfp612, Mcf2l, Rbm24, Dbt, Rnf128, Plxnb1, Tmc7, Gvin-ps2, Osbpl3, Pde7a, Pstpip2, Metap1, Lnx1, Gm28906, Psme4,
Ppm1k, Trim7, Gm10250, Agl, Fyco1, Gm13340, Abcc8, Cox6b1, Gm5069, Pm20d2, Ift81, Hadhb, Gm3512, Sbk1, Asb14, Atp5mc1, Ccdc141, Mims1, Cox17, Chd7, Fuca2, Strip2, Adcy5, Asb15, Rangrf,
Kcnj5, Kcnj2, Myh7b, Gfod1, Ndufa11, Mtr, mt-Co2, Marchf6, Atp5f1e, Hint3, Atpaf1, Gm6104, Ubr3, Plaat1, Nqo1, Gck, Fastkd2, Sorbs1, Pfkfb2, Atp5f1d, Usp2, Ankrd33b, Rai2, Lrba, Ppip5k2

Down-regulated or lower (250):
Ptger3, Uxs1, Sardh, Fam149a, Ckb, Xlr, Sucnr1, Stt3a, Sp6, Pam16l, Mdfic, Dact1, Arl8a, F2r, Clic1, Susd6, Actg2, Col16a1, Serpina3c, Cd300ld5, Rin2, Slc44a2, Ccn2, Cemip, Pth1r,
Ugt1a7c, Acvr1, Tpm3, Fstl3, Chn2, Ctsl, Tmsb15b1, Myh9, Cnpy3, Mpzl1, Fn1, Serp1, Mbp, Tagln, Tafa5, Ssr2, Isg20, Itih3, Capza1-ps1, Fads2, Drp2, Lamc3, Mylk2, Sncg, Tmem39a,
Ifitm2, Myh1, Mpp1, Zbtb9, Igkv6-23, Gvin-ps4, Chsy3, C1rb, Selenos, Slc39a1, Adamtsl1, Fzd1, Vegfc, Gdf6, Hcar2, Sema3d, Chst11, Slc7a7, Anxa5, Gm13991, Svep1, Ifit3b, Plac9, B3gnt9, Fcrl2,
Gpc3, Pgm1, Elmo1, Tpst1, Tnni2, Sh3rf1, Cfhr3, Cfb, Rcn2, Gm26965, Hacd2, Fzd8, Slc2a13, Tmem45a, Orai2, Ak5, Ifit3, H13, Prss23, Syt15, Gng10, Enpp1, Gm2420, Bex4, Eln,
Il27ra, Klk1, Ldlrad3, Bmp3, Fzd2, Pdpn, Dio2, Serpina3f, Tgif1, Pcsk5, Cdo1, Tgfb1i1, Tm4sf1, Alg2, Lxn, Fgfr2, Id4, Septin9, Tgfbr2, Cd200, Tceal8, Serpine1, Pdk3, Il6, Bean1,
GM14548, Litaf, Tc2n, Tmem123, Cilp2, Fgfrl1, Kctd5, Slc7a8, Gm20547, Emp3, Lhfpl2, Rtl9, Qsox1, Tram2, Dtx4, Gask1b, Rnasel, Col9a2, Ccr5, Sec61a1, Spg21, Ttc9, Ptx3, Frzb, Stac,
Gm12892, Nans, Padi4, Kcnd1, Nherf1, Sec23b, Gm5527, Pira1, Sost, Tnfrsf11b, Tnc, Gm4294, Hivep3, Rab2b, Adamts5, Cxcl13, Vkorc1, Hpgd, Lrrc75b, Igfbp2, 1810055G02Rik, Cthrc1, C1s2, Tvp23a, Mgarp,
Megf6, Gpx7, Rsph9, Sox9, Col18a1, Pcdhga11, Epb41l1, S100b, Pcdhgb5, Foxc2, Msl3l2, Rnf26, Pik3cg, Rap2b, Rcc2, Syt11, Col24a1, Mras, Apcdd1, Cnpy2, Kcne4, Clip2, Sqle, Rab29, Plcxd2,
Scml4, Os9, Gask1a, Klrc1, Rarres1, Ccn3, Cyp7b1, Nid2, Fzd9, Plekho2, Rasal1, Apbb1ip, Adcy2, Ap5b1, Lgi2, Serpina3k, Tbxa2r, ADSS, Mcub, Pknox2, C2, Arxes2, Cacnb3, Cd209f, Srgap3,
Sytl2, Tmem98, Myh2, Col4a6, Smo, Pid1, Ptbp1, Marcksl1, Lsp1, Rab32, Ism1, Mmgt2, Gm45234, Rgs19, Fam110c, Slc9a9, Aff3, Cd302, Gpx1, Spp1, Kank4, Gas7, Ehd3, Loxl2, Rab3il1
